Organism: Homo sapiens
Source: Enrichr library LINCS L1000 Chem Pert
Set type: genes differentially expressed after treatment with a drug or compound
Resource: https://clue.io/

Up-regulated or higher (101):
ABCD3, ADAM11, ADAMTS7, ADH5, ADIPOR1, ADRA1A, AKAP8L, AKAP9, AKTIP, AMDHD2, APOE, ARHGAP33, ARHGAP35, ARID1A, ARID4A, ARPC2, ARPP19, ATOX1, ATP8B4, BBS4, BECN1, BSPRY, C11orf71, C5, C6orf62,
CAPN10, CAPZA2, CAT, CCDC59, CCL25, CGGBP1, CLCN7, COPZ2, CTRB2, CYLD, CYP4B1, DDX28, DICER1, DMAC2, DTNA, ELAC2, EN1, EPOR, FBXL12, GABPB1, GABRG2, GALNS, GINS2, GNAS, GOSR1,
GPC4, GRN, HADHA, HAVCR1, HNF4G, HNRNPL, HSP90B1, HSPH1, HUNK, IL16, IL17RC, ITGA5, KLHL21, LAP3, LOX, MAU2, MBNL1, MNAT1, MPIG6B, MYCBP2, MYO1F, NAXD, NOP16, NR0B1, NR0B2,
NUDT21, OGFOD3, OGG1, OXSR1, PHGDH, PKLR, PLXDC1, PRCP, PTK2B, RAD9A, RBMS1, REG1CP, RFPL2, RITA1, SLC35A1, SMYD3, SQOR, SYNGR3, TCERG1, TLCD3A, TRIM13, UBQLN2, UBTD1, USP1, XPNPEP1,
ZNF586

Down-regulated or lower (43):
AASDHPPT, ADAM28, AIMP2, APOC4, ARHGAP26, ASGR2, ATXN2L, BCL7A, BRCA2, CALM1, CD52, CDKN2D, CEBPE, CHD3, CHRNA2, CNTN2, COPB2, DLGAP1, DRD1, DSP, ELK4, EVA1B, EYA2, FAM184A, FASTKD2,
FBXO11, GPATCH8, GZMK, HIF1A, LILRB3, MAGI1, MSH6, MTCL1, OXA1L, RTL8C, SKP1, SPAG7, TCF12, TOP2A, WDR83OS, ZNF821, ZNF83, ZNF862

Gene list: CPC006 HEC108 6H-parthenolide-20.0
